CRCGN015_MCF10A_48H:F11
Homo sapiens, Harmonizome dataset Carcinogenome Chemical Perturbation Carcinogenicity Signatures

cyclohexylamine.hcl 33.82 um perturbation at 48 h in MCF10A (Carcinogenome)

Set type: small molecule perturbation
Association: gene-small molecule perturbation associations by differential expression of gene following small molecule perturbation
Measurement: gene expression by L1000 assay

Increased expression (6):
- CHMP6 (charged multivesicular body protein 6)
- HERC6 (HECT and RLD domain containing E3 ubiquitin protein ligase family member 6)
- MX1 (MX dynamin like GTPase 1)
- APLP2 (amyloid beta precursor like protein 2)
- PCSK7 (proprotein convertase subtilisin/kexin type 7)
- SIRT7 (sirtuin 7)

Decreased expression (3):
PSMD10, RPA3, ATG4A
